LJP008 A549 24H-olaparib-0.37
Homo sapiens, Enrichr library LINCS L1000 Chem Pert

Set type: genes differentially expressed after treatment with a drug or compound
Resource: https://clue.io/

Up-regulated or higher (4):
- SPARC (secreted protein acidic and cysteine rich)
- CDKN2A (cyclin dependent kinase inhibitor 2A)
- PSMB9 (proteasome 20S subunit beta 9)
- GPRC5A (G protein-coupled receptor class C group 5 member A)

Down-regulated or lower (5):
- TARP (TCR gamma alternate reading frame protein)
- EFNB2 (ephrin B2)
- LSM5 (LSM5 homolog, U6 small nuclear RNA and mRNA degradation associated)
- SPON2 (spondin 2)
- NES (nestin)
